Gene set: sparteine-4391
Species: Homo sapiens
Database: Harmonizome dataset CMAP Signatures of Differentially Expressed Genes for Small Molecules
Set type: small molecule perturbation
Association: gene-small molecule associations by differential expression of gene following small molecule perturbation
Measurement: gene expression by microarray

Increased expression (99):
- SH3BP2 (SH3 domain binding protein 2)
- ZNF362 (zinc finger protein 362)
- RIN3 (Ras and Rab interactor 3)
- PBX2 (PBX homeobox 2)
- PON1 (paraoxonase 1)
- HFE (homeostatic iron regulator)
- VPS9D1 (VPS9 domain containing 1)
- FOXE3 (forkhead box E3)
- FMO3 (flavin containing dimethylaniline monoxygenase 3)
- H4C6 (H4 clustered histone 6)
- LRRC37BP1 (leucine rich repeat containing 37B pseudogene 1)
- LEFTY1 (left-right determination factor 1)
- HSF2BP (heat shock transcription factor 2 binding protein)
- TFDP3 (transcription factor Dp family member 3)
- ACAP1 (ArfGAP with coiled-coil, ankyrin repeat and PH domains 1)
- AIM2 (absent in melanoma 2)
- RASIP1 (Ras interacting protein 1)
- TPP1 (tripeptidyl peptidase 1)
- KCNH1 (potassium voltage-gated channel subfamily H member 1)
- PTGER2 (prostaglandin E receptor 2)
- PCDH12 (protocadherin 12)
- CILP (cartilage intermediate layer protein)
- H2BC15 (H2B clustered histone 15)
- CSF2 (colony stimulating factor 2)
- GRM2 (glutamate metabotropic receptor 2)
- TUBB2B (tubulin beta 2B class IIb)
- PILRA (paired immunoglobin like type 2 receptor alpha)
- RPS28 (ribosomal protein S28)
- TAF1 (TATA-box binding protein associated factor 1)
- ARL4D (ARF like GTPase 4D)
- CD83 (CD83 molecule)
- OR1G1 (olfactory receptor family 1 subfamily G member 1)
- KPLCE (KPRP N-terminal and LCE C-terminal like protein)
- TRPM8 (transient receptor potential cation channel subfamily M member 8)
- ACAA2 (acetyl-CoA acyltransferase 2)
- CLDN11 (claudin 11)
- FXYD5 (FXYD domain containing ion transport regulator 5)
- TNPO2 (transportin 2)
- SOX2 (SRY-box transcription factor 2)
- GH1 (growth hormone 1)
- NTF3 (neurotrophin 3)
- VNN2 (vanin 2)
- SYDE1 (synapse defective Rho GTPase activating protein 1)
- CUX2 (cut like homeobox 2)
- WFDC8 (WAP four-disulfide core domain 8)
- HEMK1 (HemK methyltransferase 1, mitochondrial release factors N(5)-glutamine)
- TP53I11 (tumor protein p53 inducible protein 11)
- TTN (titin)
- CSF1 (colony stimulating factor 1)
- DPP4 (dipeptidyl peptidase 4)
- COL6A1 (collagen type VI alpha 1 chain)
- MRC2 (mannose receptor C-type 2)
- PRTN3 (proteinase 3)
- ITM2C (integral membrane protein 2C)
- SPEG (striated muscle enriched protein kinase)
- EXOSC2 (exosome component 2)
- PLA2G6 (phospholipase A2 group VI)
- SEC24D (SEC24 homolog D, COPII component)
- DCN (decorin)
- HPGD (15-hydroxyprostaglandin dehydrogenase)
- CFLAR (CASP8 and FADD like apoptosis regulator)
- FOXE1 (forkhead box E1)
- STK24 (serine/threonine kinase 24)
- MEF2D (myocyte enhancer factor 2D)
- AKAP13 (A-kinase anchoring protein 13)
- IGFBP5 (insulin like growth factor binding protein 5)
- CHI3L1 (chitinase 3 like 1)
- SLC30A3 (solute carrier family 30 member 3)
- GNG7 (G protein subunit gamma 7)
- VCAN (versican)
- PRODH2 (proline dehydrogenase 2)
- LOC100286895 (cell division cycle 27 homolog pseudogene)
- RHAG (Rh associated glycoprotein)
- IMPG2 (interphotoreceptor matrix proteoglycan 2)
- ASIC1 (acid sensing ion channel subunit 1)
- ANTXR1 (ANTXR cell adhesion molecule 1)
- PNPLA3 (patatin like domain 3, 1-acylglycerol-3-phosphate O-acyltransferase)
- RIF1 (replication timing regulatory factor 1)
- PTCRA (pre T cell antigen receptor alpha)
- GRIK5 (glutamate ionotropic receptor kainate type subunit 5)
- RELB (RELB proto-oncogene, NF-kB subunit)
- PAK4 (p21 (RAC1) activated kinase 4)
- PTPRM (protein tyrosine phosphatase receptor type M)
- SGCD (sarcoglycan delta)
- ITGA7 (integrin subunit alpha 7)
- EDN1 (endothelin 1)
- CFHR4 (complement factor H related 4)
- EFHC2 (EF-hand domain containing 2)
- BMP8B (bone morphogenetic protein 8b)
- MYEF2 (myelin expression factor 2)
- MEG3 (maternally expressed 3)
- C8A (complement C8 alpha chain)
- SNAP25 (synaptosome associated protein 25)
- SNCA (synuclein alpha)
- NPY (neuropeptide Y)
- FN1 (fibronectin 1)
- KANSL3 (KAT8 regulatory NSL complex subunit 3)
- CFAP410 (cilia and flagella associated protein 410)
- HBEGF (heparin binding EGF like growth factor)

Decreased expression (97):
ACYP2, AHNAK2, ANKFY1, ANXA2P3, AP1S1, BGLAP, BRIP1, BTF3P12, C10orf95, C11orf68, C14orf93, CASD1, CBL, CEMIP2, CHKB, CNR2, CRIP1, DBF4B, DGKQ, DIXDC1, EDAR, EGFL7, ELOVL4, EMSY, ERCC2,
ETAA1, EXD3, F2R, FAM204A, FBXO2, FBXO5, GEMIN8, GJA9, GNAZ, GPR143, H1-3, H2AC18, H2BC14, HDAC11, HERC5, HHAT, HIRA, HOXA4, HOXC5, IFI27, IFI6, IFIT1, IFT54, IL12RB1, IL4R,
INF2, INO80D, INPP1, KANSL1L, KCNK15, KCNN1, KITLG, KPNA5, LARP6, LHPP, LIF, LIN7A, LINC03124, LMNB1, MAP3K1, MBNL3, MEFV, NAA80, NECTIN3, NIPAL2, NPY1R, NUP62CL, NXPE3, OAS3, OSGIN1,
PEX26, PRAMEF11, PRR4, RCAN3, RGS19, RIGI, SIX1, SLC2A11, SNX16, SP1, SRD5A3, TFAP4, THNSL1, TMA16, TRABD, TRIM36, TSGA10, UPP1, VASH2, ZIC3, ZNF286A, ZNF747
